LJP006 HS578T 3H-AZD-8055-3.33
Homo sapiens, Enrichr library LINCS L1000 Chem Pert

Set type: genes differentially expressed after treatment with a drug or compound
Resource: https://clue.io/

Up-regulated or higher (27):
CA2, CBLB, CEBPD, CTSK, DEPP1, ENPP2, GAS1, GEM, GMDS, GRB14, HEY1, IGKC, INSR, KDM3A, KLHL21, KRT14, LTF, MCOLN1, NPC1, SERPINA3, SLC29A1, SLPI, SOX4, SRPX, STEAP3,
TCN1, ZW10

Down-regulated or lower (20):
- DDIT4 (DNA damage inducible transcript 4)
- DHCR24 (24-dehydrocholesterol reductase)
- CXADR (CXADR cell adhesion molecule)
- ACAT2 (acetyl-CoA acetyltransferase 2)
- PCP4 (Purkinje cell protein 4)
- POLR2L (RNA polymerase II, I and III subunit L)
- MAPKAPK5 (MAPK activated protein kinase 5)
- KRT13 (keratin 13)
- TGFA (transforming growth factor alpha)
- ARHGDIB (Rho GDP dissociation inhibitor beta)
- CYP4B1 (cytochrome P450 family 4 subfamily B member 1)
- BEX3 (brain expressed X-linked 3)
- RRS1 (regulator of ribosome synthesis 1)
- PHLDA2 (pleckstrin homology like domain family A member 2)
- IRAG2 (inositol 1,4,5-triphosphate receptor associated 2)
- ITGAE (integrin subunit alpha E)
- CDC25A (cell division cycle 25A)
- HSPA1A (heat shock protein family A (Hsp70) member 1A)
- PEX11A (peroxisomal biogenesis factor 11 alpha)
- AFP (alpha fetoprotein)
